Gene set: BRD-K38557728
Species: Homo sapiens
Database: Harmonizome dataset LINCS L1000 CMAP Chemical Perturbation Consensus Signatures
Set type: small molecule perturbation
Association: gene-small molecule associations by differential expression of gene following small molecule perturbation
Measurement: gene expression by L1000 assay

Increased expression (276):
C11orf21, ATP2C1, CBFA2T3, SERPINB2, MYOD1, RHAG, GYPE, S100A8, MNX1, CTNNBIP1, LIPF, LGALS2, IGSF1, ADCY8, GP1BA, HBZ, PADI4, BST1, BECN1, BARX1, GEMIN7, KEL, HIF3A, GAST, KLF1,
CAPN1, MAP2K5, SIGLEC5, FAM117A, HMBS, P2RX1, CARS2, MS4A3, ARL2, VAV1, CSTA, THAP3, GMEB2, KCNJ15, FGF17, MIIP, ACTR5, UBA52, LILRA4, SCNM1, MSRB2, MMP1, OTUB1, PRUNE1, CALY,
GFI1B, MYL1, SNRNP25, PTCD1, DRAP1, VPS11, ZNF552, KCNA5, S100A9, PTTG3P, POMC, TRPC2, TIMM22, CRACDL, PDE1B, UROD, IL3RA, FLAD1, MED27, CABP2, PDE6B, MRPL11, HPS1, EDF1, UBAC1,
TAL1, CLCN1, SELENOW, RRAS, STX11, EFHC2, SMPX, CPAP, ADRB3, B4GALT1, PHYHIP, CFAP70, TMEM161A, MYL4, BCKDHA, RAB27A, IL12RB2, BCL2L10, RSPH14, KYAT1, SRPK3, SAMHD1, SSNA1, GCNT1, CDC34,
SNRPD2, ABI3BP, DRD5, UTS2, MYL5, TUBGCP2, PPP6R3, CD79B, DSCAM, SLC15A2, ZNF467, SELL, CYB5R1, FXYD6, TCL1A, MPO, TSPOAP1, SLC52A1, DFFB, XRCC3, UCP1, NUP133, PIP5K1B, NTN3, EIF4G3,
TCTN2, GBX1, ATP4B, ALX1, TIMM50, NDRG3, RAD52, CXCL2, FAU, NDUFS7, PLAUR, IFT46, IL1B, NCF1C, CTSG, BIN2, ASB6, GYPC, BCS1L, ARL6IP4, GAL, PYY, NNAT, S1PR2, USP39,
PLD3, PLPPR3, A4GALT, RAB4B, RAB3IL1, DGKZ, SMARCD3, ADAMTS13, H2AC14, RASGRP2, INTS11, HEXA, SLCO4C1, ICAM4, ZNF556, MXD1, MYH6, FSHB, DCTN3, BCL11A, MAPK14, HBBP1, ST7, GHRHR, DES,
AMPD1, FFAR3, MPIG6B, NUCB2, KRT13, RANBP3, AK1, TRAPPC9, SPAM1, VWA5A, PNKP, AZU1, SCAMP5, CHRNB2, ZNF408, BIK, MAP3K7, VIPR2, GIP, PSTPIP2, RTF2, RAPGEFL1, CHD1L, CSTPP1, H2AX,
HCN2, TAF5, NMB, SLC22A17, ATP2B3, KAT5, MBOAT2, H2AC18, NTF3, GPR162, CD33, SNRNP40, UBE4B, AIP, KCNS1, ATP12A, ACTC1, VRK3, APBB1IP, BSCL2, FBXL2, FCER1A, MRGBP, PSMA7, PKD2L1,
RRAGA, PKIG, ERLIN1, MYL3, DNAH7, ASMT, CALB2, PPP1R2C, DBP, ABHD17A, SMAGP, PRRX2, TARBP2, ALAS2, NLRP3, RTN3, LSM7, HIVEP3, BMERB1, HBD, RFXANK, ARPC1A, HDAC2, TEX30, ARPC5L,
SLC11A2, DPM3, NFE2, TUBA4B, LDAF1, RALY, CASS4, NRSN2, PDX1, COX6A2, OGFOD2, CASQ2, NKX2-8, FAM107A, DPM2, FIRRM, MYOZ1, GALE, TCEA2, NME8, CD160, POFUT1, GATA1, NCR1, SELP,
DNAH6

Decreased expression (218):
GOLPH3, EPB41L2, TARS1, SMC1A, FMR1, TERF1, ALDH7A1, ZNF354A, NCALD, TMEM50A, ALDH5A1, IRS1, NFIB, SYNJ2BP, LIMS1, GOLGA2P5, TPD52, FOXN3, VDAC2, RAB17, MID1, BICD1, LYPLA1, MTUS1, BTBD18,
ITPR2, ATRX, THSD7A, KCNK1, CNOT6, NOAZFP, PTPN3, TRIM9, RTRAF, BGN, DOCK4, GTF2H2B, SEPTIN10, MOCS1, BAZ2B, GPR19, GHR, AP5M1, ANK3, PPARD, UQCRB, DEPDC1B, SGCG, RAMP3, NEDD4L,
CSAD, TCIM, MED14, MSH6, ZNF83, RAD21, AVIL, NOX4, ASPHD1, G3BP1, ELOVL2, ABCB4, SERPINA5, ITGA9, MAGEC1, AZIN1, SMS, SEMA3G, SGPL1, SERINC5, ASAP1, HNRNPR, ITSN2, ADAP2, WWP1,
VAMP7, SPAST, MAP4K5, ATXN3, RANBP2, MAGI1, SLC25A46, GAL3ST4, ABCG1, PGK1, KIAA0040, RUFY3, IGFBP5, MAP3K9, SSPN, RGS17, PANK3, EMP2, NFATC2IP, KIF16B, MAGEA3, NOL8, DDX5, APOLD1, CFI,
SIN3B, CCDC47, MAP3K4, EMC2, COX6C, INHBB, PRKD1, KHDRBS3, FZD3, YWHAZ, ZC3H7A, SEC31A, MTARC2, CLOCK, MATN2, ADCY1, LINC00667, ASTN2, RUFY2, POLR2K, DNAJC12, HELZ, HADHB, MACF1, MAB21L1,
ADAM12, TP53BP1, CDH5, ARHGEF12, ATXN1, SUN1, HNRNPA2B1, MAGEA1, OLR1, IL13RA2, RAPGEF4, LCAT, CAMK2N1, PTCH1, MED13, SAV1, ARSJ, FCN3, SLC6A1, RUNX1T1, KLHL4, DCPH1, CRYZ, TMEFF1, RXYLT1,
GRB14, MARCHF6, KCNJ10, SH3BP5, ZNF706, LGALS13, CPSF6, POLR3E, AKT1, SAP30L-AS1, STAT1, SCCPDH, APOD, PAH, PRKAR1A, ZNF302, LRRC8E, RB1CC1, KIF14, ANGPTL2, MYH10, DENR, CPT1A, SLCO2B1, PDZD2,
UBR5, MAP4K3, PGRMC1, PATJ, PTGER3, HIF1A, TANC2, ALLC, MCL1, ZNF112, DAAM1, PRP4K, IL20RA, FLVCR2, ZNF195, PGAP1, ZEB1, CACNG4, LPP, ZNF529, CACNA1D, SLC25A32, SOWAHC, FZD6, ADORA3,
DDX3X, SAR1B, TAB2, ARHGEF3, DST, ECT2, MPRIP, RAB5A, TFCP2L1, MMD, PABPC3, CBX1, BAZ1A, TRAF5, MMP11, APBB3, CCN2, SGSM2
